Promoter-Proximal Ctcf Distal Enhancer-Dependent GSE94452 3
Mus musculus, Enrichr library RNAseq Automatic GEO Signatures Mouse

Study: GSE94452
Set type: genes differentially expressed between conditions of a GEO RNA-seq study

Up-regulated or higher (250):
1700001O22Rik, 2210409E12Rik, Abcg4, Abhd3, Acer3, Acot1, Acot6, Acp5, Adm, Agpat2, Agtrap, Aldh1a3, Aldh1l1, Aldh7a1, Alkal2, Als2, Alx4, Alyref2, Amigo2, Aph1c, Arih2, Arl8a, Atg16l2, Atg4b, Atl1,
Atoh1, Atp2b4, Atp8b5, AW554918, Bcas3, Bend6, Bhlhe41, Birc3, Bmal1, Brdt, C9orf72, Ca12, Ca8, Camk1, Caprin2, Casq2, Cbarp, Ccdc126, Ccdc136, Ccdc158, Ccnb2-ps, Ceacam10, Cep55, Chrdl2, Chrna6,
Chst5, Ckb, Coil, Comp, Cpa1, Cracdl, Crip3, Ctag2l1, Cxcl14, Cyp1a1, Ddah1, Ddx4, Dennd5b, Dgat2, Dgka, Dhrs7, Dipk1a, Dlx3, Dock2, Dtwd2, Dusp14, Echdc1, Echdc2, Edem1, Eef2kmt,
Egfl7, Elac1, Elobl, Emx1, Entpd1, Epb41l4b, Ephx1, Exd1, Fam110c, Fam114a1, Fam174b, Fam221a, Fam228b, Fam90a1b, Fbxo15, Fbxo6, Fbxo8, Fcgr3, Fcrlb, Fdxacb1, Fev, Fgf2, Foxf2, Fry, Furin,
Gas7, Gclm, Gdpd1, Gja4, Gm10644, Gm37493, Gpha2, Grb10, Grk4, Gsdma, Gsta2, Gsto2, H2-Q7, H2bw2, Hhex, Hmox2, Hoxa13, Hoxc13, Hsf5, Hsh2d, Hspa2, Ikzf1, Islr2, Itgae, Itgb5,
Jak1, Kcnk12, Kcns3, Kctd6, Kdelr3, Klf15, Klrg2, Kng2, Lgr6, Lsm11, Ltk, Ly6a, Ly6g6e, Macrod2, Mael, Malt1, Matn4, Mettl25, Mfsd8, Mgat4c, Mgll, Mrps16, Msh4, Muc4, Nanos1,
Ncoa1, Nebl, Nfix, Nmbr, Nptx2, Nrg2, Nrip3, Nudt15, Nutm1, Ocel1, Oxr1, P2ry1, Paqr9, Parp12, Pcp4l1, Pde8a, Pdk4, Pgm2l1, Pigz, Pik3r5, Pip4k2a, Pitpnm1, Plekhg6, Pm20d2, Pramel1,
Prg4, Prodh2, Prrg3, Ptges2, Rab11fip5, Rab15, Rbm11, Rcan1, Reps2, Rfk, Rhbdf2, Rhof, Rnf130, Rnf216, Rnf224, Rogdi, Rspo4, Rufy4, Rusc2, Sacm1l, Saxo1, Scamp5, Scd3, Scin, Scml2,
Scpep1, Secisbp2, Sema4b, Sema7a, Serinc2, Sfmbt1, Slc26a8, Slc41a1, Smim24, Snai1, Snap91, Spink2, Spo11, Stag1, Stau2, Stbd1, Stxbp1, Syce1, Sycp3, Taf9b, Tbc1d1, Tbc1d8, Tbx15, Tcf23, Tesc,
Tex101, Tfeb, Tff1, Tktl1, Tlcd4, Tmem120b, Tmem221, Tnfaip2, Tnni3, Trim50, Trnp1, Tspan3, Tyw3, Unc5b, Usp1, Usp42, Vgf, Vps37a, Vps53, Wipf3, Ypel5, Zcwpw2, Zfp809, Zfp839, Zfyve9

Down-regulated or lower (250):
2210408I21Rik, 4921536K21Rik, Aadat, Abhd14b, Accs, Adora2a, Adprhl1, Adprs, Adsl, Ago1, Ajap1, Aldh5a1, Alg5, Ankrd6, Aqr, Arhgap42, Arl2, Arrdc4, Asap2, Asb6, Atp5mc2, B3glct, Bahcc1, Bak1, Boc,
Bola3, Bysl, C1qbp, Cask, Cc2d2a, Ccdc122, Cdc42ep4, Cdca7, Cdk5rap2, Cemip2, Cenpb, Cep135, Cep97, Cgref1, Chrna7, Chsy1, Cideb, Cilk1, Ciz1, Clic4, Cnep1r1, Cnksr3, Col18a1, Comtd1, Cracd,
Csnk2a2, Ctsh, Cuedc1, Cyb561d1, Def8, Dennd4b, Dennd6b, Det1, Dhrs4, Dll1, Dph7, Dtl, Dusp12, Dync2i1, Ebp, Edaradd, Eml1, Epdr1, Erc2, Ercc2, Evc, Fam171a2, Fam199x, Fam3b, Fam3c,
Fasn, Fgfbp3, Fxn, Fxyd2, Fxyd6, Gabra5, Galnt4, Garem2, Gfm1, Gfra1, Ggt7, Gli1, Gli2, Gm11839, Gm11841, Gm3739, Gng10, Got2, Got2-ps1, Gulp1, Haus7, Hddc3, Hhip, Hoga1, Hsd17b8,
Hsd3b7, Ifit2, Inava, Inpp5e, Inpp5f, Ints1, Ints15, Ipo9, Kcnh1, Kif7, Kifap3, Klf16, Krtcap2, Macroh2a2, Man2a2, Mapk1ip1l, Mdp1, Me2, Mipep, Mmachc, Mpnd, Mrpl23-ps1, Mrps2, Msi1, Mtap,
Mus81, Mycl, Myo1b, Mzt2, Nalcn, Ndnf, Ndufaf3, Ndufb7, Nkd2, Nkiras2, Nle1, Nlrx1, Nomo1, Nphp3, Nr2c1, Nsmce4a, Ocrl, Odc1, Odf2l, Osbpl7, Pabpc4, Palm, Pcdhga1, Pcdhga10, Pcdhga11,
Pcdhga12, Pcdhga2, Pcdhga3, Pcdhga4, Pcdhga5, Pcdhga7, Pcdhga9, Pcdhgb1, Pcdhgb2, Pcdhgb8, Peg12, Pgghg, Phldb1, Pkn3, Pknox2, Plpp5, Pnrc2, Polr2j, Ppa2, Ppm1f, Prss41, Ptch1, Ptpn20, Pus7, R3hcc1,
Rabggta, Rasl2-9, Rbm17, Rex1bd, Rfc3, Rimbp3, Rnf145, Rnf214, Rpgr, Rph3al, Rprm, Rrm2, Rufy2, Saal1, Sall2, Scn2a, Scrn2, Sfxn3, Shcbp1, Sirt5, Slc25a22, Slc25a37, Slc25a38, Slc35b2, Slc50a1,
Slc9a5, Smarcc1, Smarcc2, Smarcd1, Sorcs2, Sox1, Ssrp1, Stim1, Sulf1, Sytl5, Tab1, Tafa5, Tchp, Tead2, Tex261, Tirap, Tlcd5, Tle1, Tmem138, Tmem14a, Tmem44, Tmem47, Tmem50b, Tmpo, Traf6,
Trib2, Tspyl2, Tstd3, Ttc5, Ttc6, Ttc8, Ube3d, Ubqln4, Uckl1, Ulbp1, Vps36, Wdr17, Wdr41, Xkr5, Xtbd1, Ybx3, Zbed3, Zbtb39, Zfp184, Zfp2, Zfp341, Zfp764, Zfp783, Zfta, Zscan30
